Gene set: CSNK1G2 knockdown 96h A375
Species: Homo sapiens
Database: Enrichr library L1000 Kinase and GPCR Perturbations
Set type: genes differentially expressed after knockdown, knockout, mutation or overexpression of the named gene
Resource: https://clue.io/

Up-regulated or higher (300):
NEURL1, PCDH12, OR1D2, ERC2, CMTR1, KRT3, TSHB, ORC3, WASL, LOC100507630, CCDC92, ADRA2B, SCLY, VPS39, MAPK8IP3, HSD17B4, SEMA6A, KANSL3, LOC644450, PTCH2, H6PD, PATZ1, CPNE6, CSGALNACT1, SLC25A30,
PVT1, TEDAR, MAST2, SCUBE3, ZNF75D, MAL, SNHG32, PRPSAP2, HDAC6, SMC6, MYCNOS, NUP188, ARHGEF5, OSBPL10, ELF3, HHIPL2, TNK2, TEX28, PSG11, COX11, CDK3, APOA4, RUFY3, PLAUR, ANKZF1,
TUBG2, BICRA, GPR45, SLC25A17, TUB, HLA-E, TBX6, GFRA4, KCNC3, RHO, TMEM132A, CPLANE2, TP53TG5, MYO15B, AMPD2, ZC3H7B, GLP1R, RALGPS1, SMCHD1, ZNF79, MGAM, SRC, PLCB3, SLC12A4, CDH5,
ARK2N, PGRMC2, HNF1A, RANBP3, MTHFR, HAAO, ABCC9, ABCG4, USP6NL, TMED7, KCNK5, FRS3, WDTC1, WSCD2, TBXT, PBX2, NEUROG2, AGL, ACVR2A, TRPV4, RELB, ADARB1, SPSB1, MAP4K3, OSM,
TSPYL4, BAHD1, CLCN4, ASIC1, C14ORF56, KCNJ6, ETV1, SYNGR3, GDAP1, FRMD4B, PHF24, SIRT3, NRXN1, ENTREP2, FABP7, C1QTNF1, HFE, TRPV5, CHRND, METTL4, ZNF623, HTR5A, CBARP, CPTP, ANKRD17,
ADAMTS13, PRDM16, NDST4, SLC22A3, DYNC2I1, MATN4, OR7C1, ABO, STC2, MYO9B, CHRNA2, MAPK13, XCL1, KIF25-AS1, VPS37B, PTPRE, ATG4B, CYTH1, DOCK6, SIRAL2, PTGDS, DLX6, UNC5C, FAM66D, MATN1,
HDAC11, EML2, LBP, TLE6, ASMT, KLRD1, SFRP5, ATG3, HOXB5, NOP14-AS1, DDX51, MAN2C1, ZNF639, OPRD1, SCYL3, GNPTAB, ADAM20, CRH, ZNF160, ARID4A, MKRN3, ABCC8, HKDC1, CCDC28A, CLSTN2,
POLR1B, ADGRG6, B4GALT7, HOXB9, ITSN2, GP6, ACTL7B, WDR44, BCHE, IGHD, ARFGEF2, HAP1, ABHD4, RAPGEF3, PSPH, DAB1, NCAPH2, CRIP1, ZNF280B, BAHCC1, HTR1E, PNISR, LLGL2, TBC1D29P, MAPK8IP1,
LMAN2L, PP14571, PRPH2, TSPY1, CDH6, KCTD17, GOLGA2P5, ESPN, GZMB, ILRUN, NMT1, PTENP1, STN1, DAPP1, LMTK2, GRM4, GUCA1B, IBA57, DEFB1, LUM, ALG13, NPY6RP, IKZF4, B4GALT1, TADA2A,
ZCWPW1, JAK3, ARHGEF28, YME1L1, PTGS2, IQSEC3, PLEKHA1, IPO9, CANT1, PPP1R37, TMPRSS5, GEMIN7, GLMN, LOC440434, EMCN, EFR3B, CNTFR, PRKACA, TCEAL1, KRT33B, SMARCA2, GDF9, REM1, VPS4B, NGB,
TIA1, CTSE, TRRAP, RANBP17, MTERF4, KIR3DX1, GPR37L1, PKN2, FGD1, PKD2L1, CPVL, KIR2DS4, CRACDL, INPP4A, KCNE2, GAPVD1, MEG3, ZNF248, CASP10, KCNA4, MGAT3, SLC16A8, INAVA, WNT16, ZMIZ2,
HOXA3, TUBGCP2, ANGPTL8, TAF2, ZBTB40, SLC66A2, IDS, GATA2, TBX19, MED27, PENK, FGF22, SPART, GTPBP1, SS18, BRF1, APOBEC3F, CRYBG2, SMG6, RARRES1, PRKAR1B, NEUROD6, B9D1, EHMT2, CHRM4

Down-regulated or lower (300):
PRDX6, ZWILCH, VPS4A, ATP5PB, TAPT1, CTSF, XK, PHC3, GJA4, ZNF274, CNOT2, TLCD3A, TRAV8-3, PIK3C2B, C5AR2, TTC31, PSMC3IP, PSMC4, SBNO1, APOC1, CYSLTR1, ATMIN, TSC22D2, NDUFB8, CAMK2N1,
FEM1B, PSMD9, FXYD6, B3GALT4, PCNX1, PIK3R2, GPR12, UTP6, TUBB2A, RHBDL1, CDC7, HGH1, SLC49A3, ZNF202, PANX1, SDC1, CST8, MAGEA11, SLC35D1, IST1, DRD4, DNAJA2, DYNLT3, POGLUT2, KRT76,
LINC00597, ADAM9, TCL1B, PEA15, HDHD5, SGCG, PEX11B, EGF, CDK5RAP2, DHX57, A1CF, PNMA1, GLB1L, BBX, FAM120C, CRY2, TRA2B, CEBPB, KLHL20, GUCY1B2, NKX2-5, TIGAR, ARL6IP1, SEC22B, COMMD4,
F13A1, PRKAR2A, NR2C1, BMP3, DNAAF8, PLAA, P2RX5, C8A, RTN2, NAE1, UCP3, SMURF2, GPR135, CAMK2A, TRIM3, RPS29, MYL3, PSMC3, CHD1, INTS14, GGCX, AIDA, ARPP19, ANKRD2, SERPINB8,
ZNF668, RECQL, MAF, PDCL, CACNG1, SIRPB1, SECISBP2, TH, ZNF14, MBD4, BAIAP2, NDUFA9, AMMECR1, MSH6, GPC4, KRT37, AGAP1, ZFP64, PUF60, CRABP2, MAB21L2, NEB, PALB2, ANAPC5, GGCT,
TIMP1, BPNT2, SLC14A2, YY2, RPUSD2, PDLIM7, PAXBP1, GPNMB, ERCC4, ALDH1B1, CYP2F1, RFC1, GIMAP6, FYN, ASF1B, CA2, VPS35L, SCAF4, SNTB2, NOP10, LRAT, RFXANK, C1orf56, IPO13, ZC3H13,
RPL39, TRIP13, NCKIPSD, SLFN12, PRICKLE3, PHF10, STUB1, NECAP1, TMT1A, PSMD1, PKP3, MAPK6, TAF4, CIAO2B, DNAJC16, FAAP100, KIF18A, ANP32A-IT1, CELF1, PTMS, KAT2B, FKRP, BSG, TRIM15, UBA52,
CACNA2D3, MIS12, PCBP1, TRIM2, FEN1, CPE, N4BP1, PPIEL, RPL5, CLEC2B, SNRNP27, MFAP3, PUS7, LCMT2, MSX2, RAD51AP1, PHOX2B, TMC7, COA7, TNS4, UBE2O, NIN, MYH6, SPN, GPN3,
JMJD4, MTHFSD, PDK1, ACTG2, DNAJC6, PRSS53, AMIGO2, OTULINL, DDX18, KRT23, SP110, ARSA, TMEM176B, SLC25A20, RFWD3, MPC2, URB2, UCKL1, RPL11, AGMAT, CD99, DDX47, PLEKHM1, IL33, PDHB,
SMG9, HYI, SHLD2, KDSR, NDUFA13, UBE2B, ITGB4, TMSB10, PXDN, SCN4A, DNASE1, ZMYND8, DERL2, FANCI, GOLGA1, FYB1, RHEB, PYCR1, RRS1, CCDC70, PLEKHA5, GLCE, KLHL11, CHMP2A, PRAME,
PIK3R4, SLC7A5, TNFRSF10C, MRPL4, RRM2, NCBP1, FKBP4, ING1, HOXB2, P2RY13, OGFOD1, IDH1, PLP2, UAP1L1, ELAC2, EIF2B4, AMH, CENPO, RPL3L, GJB4, AP1G1, AMDHD2, RPS27A, SP140L, HACD1,
SARS1, SPTAN1, FABP4, PC, FOXJ3, SH2D3A, EIF2B3, SNX17, CPA1, TIAM1, EIF4G2, CRABP1, CDC20, RIF1, RNFT2, SWAP70, ZNF835, PSMD7, POLR1D, WDR25, TCTN2, ZNF16, WASHC4, CTPS2, PCNT
